# UQCRB

Organism: Homo sapiens
Source: CM4AI KOLF21J CRISPRi Gene Perturbation Atlas, Harmonizome

Up-regulated genes (278):
AANAT, ABTB1, ACKR3, ACSL5, ADAM23, ADAM29, AFF1, AKAP7, AMER1, AMER2, ANKRD31, ANKRD6, AP1AR, APOO, ARHGEF33, ARSL, ASB14, AURKC, AVL9, B4GALNT2, BACH1, C12orf42, C17orf114, C19orf12, C5,
C5AR1, C5orf58, C8orf74, CALCR, CARD18, CATSPER4, CBX8, CCDC183, CCDC68, CD38, CDH9, CDYL, CEL, CEMP1, CH25H, CHCHD6, CHMP4A, CLEC4A, CMTM4, CNGB3, COL15A1, CRACDL, CTF1, CTXN1, CTXND2,
CYP2C18, DCLK3, DLG2, DRD4, DUSP13B, DYDC1, EBF3, EGR2, ENKUR, EPN3, ERAS, ERFL, ERLIN2, ETV2, F11, F5, FAT2, FAXDC2, FGFR3, FGL1, FKBPL, FMO3, FOSB, FOXO1, FSD1,
FUT5, GAGE10, GH1, GJC2, GJD2, GLRB, GNB5, GOLGA8M, GPR183, GPR20, GPRASP3, GSG1, GSTM2, GSTT2, GTF3C1, H3C14, H4C2, HAPLN1, HELZ2, HGF, HIF1A, HPGDS, HS6ST1, HSD3B7, HTR4,
HTRA3, IGSF23, IL18R1, IL31RA, IRF9, ITGB1BP2, IZUMO3, KCNA6, KCTD19, KCTD21, KCTD4, KISS1R, KLHL29, KLK12, KRT17, LGALS12, LGALS9, LGR5, LHFPL2, LHX6, LOC114841035, LOC124909439, LRCH1, LRIG2, LRRIQ4,
LRRN4CL, LYVE1, MAD2L2, MAMDC4, MBLAC1, MCMDC2, MEIG1, MLC1, MMS22L, MND1, MRAP, MROH6, MS4A5, MSL2, MUC5B, MYH1, MYOT, NANOGNB, NKD2, NOM1, NPHS2, NPIPB2, NSD2, NSUN3, NT5C1A,
NTMT2, NTRK1, NUTM1, NYAP2, NYX, OLFML1, OPN1SW, OR10A2, OR2A14, OR52A5, OR56A4, OR9H1, OTOA, P2RY6, PAPOLB, PARP15, PATE2, PBOV1, PCDH20, PCDH8, PCDHB6, PDCD1LG2, PDILT, PEX5L, PGM3,
PI15, PIWIL3, PLEKHN1, PNLIPRP1, POU2AF1, PPIL2, PRPF39, PRRG4, PRSS41, PTGIS, PTGS1, PTPN1, R3HDML, RAB11A, RASSF10, REM2, RMP64, RPL12, RPS13, RPS7, RUFY4, RXFP2, S1PR1, SAP30L, SDR16C5,
SECTM1, SELENOT, SERINC4, SERPIND1, SGMS2, SIM2, SLC12A4, SLC16A11, SLC17A6, SLC22A16, SLC22A8, SLC25A29, SLC28A2, SLC28A3, SLC2A2, SLC46A1, SLC47A2, SLC52A1, SLC5A2, SLC6A2, SMLR1, SNAI1, SPAAR, SPATA9, SPDYE6,
SPI1, SRGAP1, ST6GALNAC2, SULT1A3, SVOPL, SWT1, TAF9B, TAS2R19, TAS2R31, TAS2R46, TBX15, TCIM, TEKT2, TENT5D, TET2, TEX11, TGM2, TIMM17A, TMEFF1, TMEM102, TMEM213, TMPPE, TNFAIP3, TNFSF4, TRPV2,
TRPV4, TSGA10IP, TSPAN8, TUBGCP3, TYRO3, UBAC2, UBE2U, ULBP3, UNC5CL, USP9X, VENTX, VN1R1, VSTM2A, VTN, VWA3A, WFDC6, WNT11, XKR4, XPO4, ZAR1, ZBTB48, ZDHHC11B, ZFP36L1, ZNF534, ZNF648,
ZNF695, ZNF98, ZNHIT6
